RPRML
Homo sapiens, CM4AI KOLF21J CRISPRi Gene Perturbation Atlas, Harmonizome

Up-regulated genes (220):
ABTB3 ACTRT3 ADAMTS19 ADAP1 ADIG AFF2 AKR1C8 ALAS2 ANKRD33B APLNR APOA2 AQP7 ARHGAP40 ARL5C ARMH2 ASB5 ASB9 ATL1 AZI2 B4GALT1 BAG6 BHLHA9 BPIFB1 BSX C15orf62
C17orf113 C1orf105 C1orf87 C8orf34 C8orf48 C9 CALML5 CAMKV CARNS1 CCDC86 CCL27 CCNI2 CD160 CD300LG CD80 CDC34 CDSN CELF3 CGA CIDEA CLIP4 CREBL2 CSTA CTAGE9 CTNNA3
CTSE CTSS CYP3A4 DDAH2 DDC DERPC DLX3 DLX4 DNAAF8 DUOX2 ECM1 EIF3H ELMO2 EVA1B F2RL3 FAIM2 FAM199X FAM90A11 FOLR2 FOXM1 FZD1 GABRA2 GABRR3 GAREM1 GATA5
GCM2 GJA1 GJA5 GLP2R GLYATL1B GNRHR GPR37 GPR37L1 GPR52 GPRASP3 GREP1 H2AC11 H4C14 HAO1 HBE1 HEPACAM HID1 HIGD1C IFNE IGF2 IL15 INO80E ITK KAZALD1 KCNK3
KCTD6 KLF4 KLK11 KRT80 LAMA1 LOC114841035 LRRC73 LY6L MAGEA10 MAGI3 MAPK11 MCHR1 MED4 MEPE MLC1 MOV10L1 MPDU1 MPL MRLN MS4A13 MS4A4E MSTN MUS81 MYL4 MYO1A
MYOM2 NANOS2 NDRG1 NPIPA8 NPIPB11 NPY2R NR5A1 NSD3 OR1C1 OR2D3 OR2L2 OR52E5 OR52P1 OR56B1 OSTF1 PADI6 PALMD PARD6G PCDHA5 PCDHA8 PCDHB11 PDILT PENK PGA5 PHACTR3
PHF24 PLA2G4D PLIN1 POTEJ POU3F3 PPP1R35 PPP2R3C PPP6R2 PRKAA1 PRR4 PRSS57 PSME3 PSMG2 PTPA RAB6B RNASE9 RNF26 RNF39 RSPH4A RUMY2 S100A1 SCAP SCARF2 SDHAF4 SDHC
SDR42E1 SERPINA11 SERPINC1 SFTPB SH2B2 SIRPG SLC31A2 SLC6A2 SLC7A9 SLITRK6 SNRNP48 SNTG1 SNX20 SORD SPACA3 SQOR SSTR5 STARD6 SUN3 TBC1D28 TCAF2 TCF21 TEKT1 TF THSD8
TKTL1 TM4SF1 TMCO5A TMEM177 TNF TNNI2 TRAF6 TRIO TRMT2A TRPC4 TTBK1 TUBA3D UNC93A VTN WDFY4 ZKSCAN5 ZNF44 ZNF726 ZNF804A ZNRD2
